Organism: Homo sapiens
Source: Harmonizome dataset Tahoe Therapeutics Tahoe 100M Perturbation Atlas
Set type: drug perturbation
Association: gene-drug perturbation associations by differential expression of gene following drug perturbation
Measurement: gene expression by RNA-seq

Increased expression (100):
- CEACAM5 (CEA cell adhesion molecule 5)
- LMO7 (LIM domain 7)
- PTPRK (protein tyrosine phosphatase receptor type K)
- FGFR2 (fibroblast growth factor receptor 2)
- TMC5 (transmembrane channel like 5)
- RNF213 (ring finger protein 213)
- SPTBN1 (spectrin beta, non-erythrocytic 1)
- B2M (beta-2-microglobulin)
- CEACAM6 (CEA cell adhesion molecule 6)
- LPP (LIM domain containing preferred translocation partner in lipoma)
- MYOF (myoferlin)
- EZR (ezrin)
- RUNX1 (RUNX family transcription factor 1)
- EIF1 (eukaryotic translation initiation factor 1)
- CDK6 (cyclin dependent kinase 6)
- GULP1 (GULP PTB domain containing engulfment adaptor 1)
- CD2AP (CD2 associated protein)
- PARP14 (poly(ADP-ribose) polymerase family member 14)
- FNDC3B (fibronectin type III domain containing 3B)
- NEDD4L (NEDD4 like E3 ubiquitin protein ligase)
- SYNE2 (spectrin repeat containing nuclear envelope protein 2)
- AHR (aryl hydrocarbon receptor)
- MBNL2 (muscleblind like splicing regulator 2)
- MACC1 (MET transcriptional regulator MACC1)
- ZBTB20 (zinc finger and BTB domain containing 20)
- SLC38A2 (solute carrier family 38 member 2)
- HLA-E (major histocompatibility complex, class I, E)
- BCAS3 (BCAS3 microtubule associated cell migration factor)
- DSPP (dentin sialophosphoprotein)
- MTUS1 (microtubule associated scaffold protein 1)
- IMMP2L (inner mitochondrial membrane peptidase subunit 2)
- LOC102724023 (glutamine amidotransferase class 1 domain containing 3B)
- PLSCR1 (phospholipid scramblase 1)
- RALGAPA2 (Ral GTPase activating protein catalytic subunit alpha 2)
- CTNNB1 (catenin beta 1)
- HDAC9 (histone deacetylase 9)
- SP100 (SP100 nuclear body protein)
- RBM47 (RNA binding motif protein 47)
- TPT1 (tumor protein, translationally-controlled 1)
- FOXP1 (forkhead box P1)
- SH3RF1 (SH3 domain containing ring finger 1)
- TNFRSF21 (TNF receptor superfamily member 21)
- KLHL24 (kelch like family member 24)
- MGAM2 (maltase-glucoamylase 2 (putative))
- AKAP13 (A-kinase anchoring protein 13)
- TXNRD1 (thioredoxin reductase 1)
- DDX60 (DExD/H-box helicase 60)
- GDA (guanine deaminase)
- EXOC4 (exocyst complex component 4)
- NUPR1 (nuclear protein 1, transcriptional regulator)
- TBL1XR1 (TBL1X/Y related 1)
- DST (dystonin)
- STAT1 (signal transducer and activator of transcription 1)
- IFI6 (interferon alpha inducible protein 6)
- ARHGAP32 (Rho GTPase activating protein 32)
- CADPS2 (calcium dependent secretion activator 2)
- CLDN4 (claudin 4)
- UMAD1 (UBAP1-MVB12-associated (UMA) domain containing 1)
- XAF1 (XIAP associated factor 1)
- ATXN1 (ataxin 1)
- UBE2H (ubiquitin conjugating enzyme E2 H)
- IL1RAP (interleukin 1 receptor accessory protein)
- KLF6 (KLF transcription factor 6)
- TIPARP (TCDD inducible poly(ADP-ribose) polymerase)
- FTL (ferritin light chain)
- CASK (calcium/calmodulin dependent serine protein kinase)
- IFI27 (interferon alpha inducible protein 27)
- TJP1 (tight junction protein 1)
- NSMCE2 (NSE2 SUMO ligase component of SMC5/6 complex)
- XRN1 (5'-3' exoribonuclease 1)
- ADGRF1 (adhesion G protein-coupled receptor F1)
- ARHGEF12 (Rho guanine nucleotide exchange factor 12)
- CLMN (calmin)
- NCEH1 (neutral cholesterol ester hydrolase 1)
- STK24 (serine/threonine kinase 24)
- PRKN (parkin RBR E3 ubiquitin protein ligase)
- AGAP1 (ArfGAP with GTPase domain, ankyrin repeat and PH domain 1)
- PATJ (PATJ crumbs cell polarity complex component)
- FAM135A (family with sequence similarity 135 member A)
- AOPEP (aminopeptidase O (putative))
- MX2 (MX dynamin like GTPase 2)
- ETV6 (ETS variant transcription factor 6)
- BPTF (bromodomain PHD finger transcription factor)
- TXNIP (thioredoxin interacting protein)
- SQSTM1 (sequestosome 1)
- ITGB8 (integrin subunit beta 8)
- DTX3L (deltex E3 ubiquitin ligase 3L)
- SPATS2L (spermatogenesis associated serine rich 2 like)
- JAK1 (Janus kinase 1)
- RMND5A (required for meiotic nuclear division 5 homolog A)
- SHROOM3 (shroom family member 3)
- EPS8 (EGFR pathway substrate 8, signaling adaptor)
- SAMD9 (sterile alpha motif domain containing 9)
- RIGI (RNA sensor RIG-I)
- IFITM1 (interferon induced transmembrane protein 1)
- MACROD2 (mono-ADP ribosylhydrolase 2)
- NTN4 (netrin 4)
- ST13 (ST13 Hsp70 interacting protein)
- TRAM1 (translocation associated membrane protein 1)
- SERINC5 (serine incorporator 5)

Decreased expression (100):
NPSR1 GMDS TMSB10 PTMA POTEF CEMIP HSP90AA1 S100A10 ATP1B1 S100A6 ITGA6 P4HB TNIK VEGFA HSD17B12 ANO1 HMGA1 HNRNPA2B1 ASPH HMGCS1 LRRFIP1 FLNB KRT7 ANLN AREG
HSP90AB1 PFN1 ANXA2 RPL35A DLC1 EEPD1 EHBP1 LYZ TAF15 TPM4 ENO1 HMGB1 TFF2 KLHL29 PDIA6 CLDN7 ANKRD11 EGR1 S100A9 SETD5 GARS1 NDRG1 RCOR1 PPDPF WDR45B
RPL23 AUTS2 WWC1 BCL2L1 ACACA ACTN4 DEK SULF2 S100A11 POLR2A SLC2A1 KRT8 KLK10 HSPA9 PLEC GRB10 GNAS RBM25 WSB1 MAML2 RPLP1 C6orf132 VMP1 KRT18 TNS4
RPS17 FOSL1 SCFD1 TPM3 FDPS TANC1 MORF4L2 RRM2 NCOR1 EYA2 ITGB4 TFRC IARS1 ONECUT3 PRKCA RBCK1 DUSP6 CD9 CDK2AP2 INTS6 PHLDA1 SHB TFF1 NUCKS1 PRRC2C

Gene set: XRK3F2_KATO III
XRK3F2 perturbation in KATO III cell line (Tahoe Therapeutics)
